Gene set: BQ-788
Species: Homo sapiens
Database: Enrichr library LINCS L1000 Chem Pert Consensus Sigs
Set type: genes differentially expressed after treatment with a drug or compound
Resource: https://maayanlab.cloud/sigcom-lincs/#/Download

Up-regulated or higher (246):
RBBP7, GNAI1, C3, PRPF4, BST2, NR1H2, ALDH5A1, IFITM1, CYB5A, CAMK2N1, ADGRG1, MECOM, ATOX1, GCA, MT1X, CPNE3, MT1HL1, PRKX, TCEAL1, KLF11, PON2, CGRRF1, TFDP1, RASSF2, MREG,
RAB29, CSNK1A1, CHIC2, TFRC, NXT2, PAPSS2, SHTN1, CD55, PIM1, S100A8, ZNF544, DCK, GABARAPL2, RETREG1, ACSL4, GSTM3, SELENOP, RALA, SELENOW, EAF2, CRLF3, GMFB, PRDX4, AGA, ZNF467,
SAR1B, CSTA, GJA1, HOPX, UAP1, BEX3, UFM1, PLA2G2A, MT2A, THAP11, GNPTAB, TXNIP, MT1G, PSTPIP2, SLCO4A1, SPP1, CFH, ENPP4, RGS10, RGS2, LSP1, MNAT1, HSPB8, PF4, SYBU,
STAR, FEZ1, TIMP2, SKI, DPEP3, SPINK2, TAGLN2, PEG3, TFPI, KLK7, FAM162A, GALNT6, ADRA2A, LIPA, GPR137B, PRKAR2B, LPL, KLK8, TFEC, LRRC17, TMT1A, MT1E, STOM, TSNAX, IPO13,
TGFB1, PLK1, SYNGR2, SPART, MRPL39, DUSP11, BID, SLC5A6, SAMSN1, PDCD4, ATF3, ITGAM, PPIF, KLK5, TMEM14B, MOCS2, ABCA8, SPTSSA, CDO1, TMEM45A, SUMO3, CLU, SDC4, RGCC, TSPYL5,
ISG20, RUVBL1, TPM4, FXYD3, WDR26, S100A2, HSBP1, DLD, KLK6, CD44, WEE1, TSPAN13, SGCE, GSTP1, MMP9, MAOA, MT1H, ICAM2, ITM2C, NOTCH1, TCIM, CCN3, TP53BP2, PTGER4, ZFP36,
BEX4, SKAP2, PEG10, COX17, SELL, PDGFRL, STXBP6, ST3GAL5, GCH1, CKB, TM2D1, TNFSF4, APOD, MRPS16, CXCL2, MARCKSL1, PFKFB3, HIKESHI, BTG2, ID2, AOC1, DMAC2L, SERPINB9, F2R, CPE,
MDFIC, TMEM50B, SWAP70, PERP, SNCA, DIPK1A, BCL2A1, ATF1, POLR2I, JADE3, PLGRKT, CTSS, ELK3, PPBP, SLC48A1, AKAP7, PPA1, KANK1, ZNF274, NDUFS4, GPR37, FOS, CD37, SLPI, KLK10,
PLEK, CLEC11A, RAB40B, S100A9, VDAC1, CXCL14, CA2, WBP1L, CXADR, IL1R2, TREM1, CD99, PRKD1, ADAMDEC1, LPAR1, TMEM38B, PLS3, MUC5B, OPN3, MSLN, SEL1L3, BAMBI, PDGFD, CDCA4, CNIH4,
RNASE1, ANXA3, TCEAL9, GPR18, TIMM22, ACKR3, HSPA2, MAPK13, RAC2, MT1F, ID3, EED, FGFR4, OAT, PIEZO2, VPS72, FGFR2, BTG3, ADH5, PSMD10, HBD

Down-regulated or lower (242):
SPOCK1, KHDC4, AKAP1, ALDH1A3, CTTN, PNISR, CHGB, SERPINB4, YBX3, HLA-DPA1, EIF3A, ESYT1, DCBLD2, PAK1, RERE, CHD7, SPATS2L, SLTM, AGR2, GOLGB1, NR2F1, TGFBR2, ST13, PMM2, FUBP1,
PLBD1, SORBS3, HLA-DQA1, PODXL, RTN3, GABRE, ERBB4, SARAF, NMI, PSMD4, PDE8B, UBR4, SERPINA1, DDX42, GOLGA8A, NFIB, NPY, RET, ZNF589, PDZK1IP1, ERCC5, SPEN, SLC35A3, AZGP1, THOC2,
UTP14A, CCN2, EPHA4, WNT5A, RPL10, S100A10, PSMB8, EFNB2, JAK1, TAC1, POSTN, GALNT14, EFHC1, SCGB2A2, ABCF3, SPAG6, ZNF711, ZMYM2, ATP11B, NMT1, COPS7A, LTF, EML4, PTK6, MMP7,
IMPDH2, CRISP3, GALNT3, DDX10, AQP1, GLG1, HAS2, FMO3, CCNL2, FKBP11, STXBP1, TPCN1, VCP, P2RX5, PLIN2, SLC17A3, VAMP1, KDM5D, APEX1, SETD5, FRZB, TPBG, GNAS, GAREM1, KCTD14,
SHB, EIF5B, PAN2, ABCG2, EPAS1, TFPI2, G0S2, CLDN10, RIPK4, TNIK, PRP4K, HOMER2, HMGCS1, MGP, SRC, GRIA2, SOX9, METRN, METTL3, ATP6V1D, PLK2, IMMT, VAV3, CXCL5, EYA1,
STAP2, NMNAT2, MLPH, WDR19, RAB21, RGS4, CDK5RAP3, TACSTD2, LUC7L3, IFIT1, NNMT, ALDH1A2, FXR1, RSRP1, MYT1L, IGFBP4, SIX2, CRKL, CEBPZ, NDNF, TGM2, CYP1B1, YWHAH, TKT, CLTA,
HLA-DPB1, PPP3CA, TPSAB1, CTSA, SKAP1, CHRDL1, COL1A2, DCLK1, SRD5A1, EIF3D, ALB, EDF1, BSCL2, TPSB2, ANO1, BIN1, ZNF638, RTCA, CHAC1, TRIB2, CDC20, PCSK1, SPTAN1, HNRNPA1, PSMB9,
HSPA6, ABCC3, TGFBI, ABAT, SC5D, CH25H, SPTBN1, DLK1, MICAL1, ACLY, RPS4Y1, PDE4DIP, KDM3A, PDZK1, ITGA6, CAPRIN2, CKAP4, FGF13, HLA-DRA, FAM50A, ANK2, ERP29, ITM2A, PCDH9, CERK,
HSD17B11, ETS1, HSPA1A, PPM1H, VPS28, CD1E, KCNJ16, TNFRSF21, CD1A, JAG1, BBOX1, CACNA1D, FYN, RRS1, AQP3, HSPH1, ARL4A, ENTPD4, CFB, STC1, TUT7, RHOBTB3, SLC67A1, TBC1D8, ACAA1,
TUG1, COL15A1, ACADVL, TNFSF10, MMP12, RCBTB2, SCN3A, LRPPRC, OXA1L, EPHX2, PLXNB2, PMP22, TCTA, IKBKE, PLEKHA5, DDAH1, SERPINB3
